Organism: Homo sapiens
Source: Enrichr library L1000 Kinase and GPCR Perturbations
Set type: genes differentially expressed after knockdown, knockout, mutation or overexpression of the named gene
Resource: https://clue.io/

Up-regulated or higher (300):
OR2J2, PACRG, POU6F1, SSBP2, KRTAP2-4, OR12D3, CAB39, FAM66D, SMARCC1, NPY4R, SNRNP200, NUP214, CHERP, L3MBTL1, RNF123, GRIK3, PPBPP2, BAZ2A, ZSWIM1, MTA2, OR5I1, ZNF835, CNTN5, LOC100506469, SNHG20,
HSPA6, PTGDR, CCDC121, EPHA5, JAK3, CRYGB, C5AR2, TBX2, KRT19P2, KRTAP5-8, METTL2B, UNC5C, SNAP25, PLEKHM1, EPPIN, BRSK2, SNED1, HOXC5, MCAM, PDS5B, FLJ11292, GGTLC2, RPS3A, KIR2DS5, KRT84,
CCDC9, SPATA6L, LINC00474, ATP4A, CDC25C, LOC100093698, SRP72, CACNB2, OR3A1, IKZF1, HLA-DRB6, KIAA0087, NRXN1, LRP2BP, PPARA, DNAJA4, SCG3, FCGR1A, ZFHX2, TMEM161A, YY1, U2AF2, EXOC7, HSPA12A, WRNIP1,
AGFG2, DTX3, SLC5A7, FASTKD2, MTERF4, E2F1, IFNA21, RHD, IFNA7, SRRM1, DRC3, IL22, SELL, OR10J1, PKN2, CNR2, DIS3, DUSP21, STMN3, FAM76A, SPTA1, URB1, IFNA5, FASLG, SEC14L4,
GPR137, LOC100272228, CACNA1B, HCRT, ATG10, BMP3, CHD2, CEP250, RPS28, GABRR1, ZNF286A, SARS1, TRMT44, ADGB, LTA, TRIM46, SYCP1, CDK6, GPX5, QTMAN, PART1, ZNF343, CNGA3, ZNF493, SCLY,
CRYBA4, INHBC, NOL7, IP6K1, LCMT2, ZNF205-AS1, F2RL3, NSUN7, ST7L, CAPN2, ZNF460, MC5R, IST1, CWF19L1, KCNH2, DHX35, PTPRS, CLEC4E, ID2, CIITA, ACBD4, USP2, RARB, PAPOLG, GUCY1B2,
PYHIN1, FUT9, MIR600HG, GVINP1, OR1G1, TNFRSF8, FANCA, NXPH4, KNL1, CFAP74, ANGEL1, KCNJ6, UPF1, OR6A2, VPS53, HGH1, FAM182B, PRO2012, HAND2, FBXW10B, SH3BP2, QPCTL, KIR3DL1, CCDC33, GFM1,
CHST10, UTP20, CRCP, CASP2, DRD2, SNX29, TTC21B, RPL5, CELF1, DSCR4, PPAN, MPHOSPH10, SRY, DCC, NEU3, SLC66A3, SIGLEC7, KRTAP1-3, RPS14, FAM234B, LOC100507284, PTPRN, KRT33B, TSPO2, RAI14,
GREB1L, CFAP70, AKAP6, KRT35, HPS6, UBE2O, NTNG1, ZNF3, SLITRK3, VNN2, TUBGCP4, OR3A3, KLHL35, DIAPH3, SORD, HR44, PRAMEF12, G6PC2, LOC100130741, CHRNB3, GAST, EFCC1, RBM5, HS3ST3B1, GGA3,
SLC18A3, SMARCD2, SNX11, CALD1, RNF40, RPSA, EZH1, SIRT6, NUDT4, LOXL3, RUNDC3A, LIMD1, COL19A1, CTAGE1, SCN7A, ATP4B, E2F2, SNRK, ADD2, DUS2, SIRPB1, TRPM3, OTUD4, PFDN6, MTMR10,
NPFF, THTPA, HBZ, VIPR2, PAX9, KRT36, USP29, BIRC5, NUBP1, RAVER2, KIR2DL1, GSTT4, ZNF287, HSPA4, ISG20L2, PKMYT1, TMEM74B, RORC, SIRAL2, TMEM183A, DNAI2, DENND6B, VEZT, OR2S2, HCN4,
RECK, USP7, TTC38, CHRNA2, BAG5, RGS7, PAX7, TIGD6, LRRC61, DKFZP434A062, PRX, HOXA2, TMEM70, PLP1, SEZ6L, MYBBP1A, GTPBP1, COPS6, NSA2, GABRB2, CDC27, LOC100131532, DICER1, IKZF2, ZNF157

Down-regulated or lower (300):
ABCA12, ADAMTSL2, ADGRD2, AKAP4, ANKMY1, ANKRD2, ANKS1B, ARMC9, ARMH3, ARNT, ASF1A, B3GALT1, B4GALT7, BCL2, BFSP2, BLZF1, BOK, BPY2, BTBD7, BTN2A2, C13ORF41, C22orf46P, CABP2, CACNA1I, CACNB1,
CACNG1, CALU, CAPN11, CATSPERZ, CCDC134, CCDC57, CCDC82, CCPG1, CCR6, CD300C, CDK13, CDK5RAP2, CDK7, CDKN2B, CDY1, CEMP1, CEP162, CEP43, CHRNA10, CHRNE, CKAP2, CLCA3P, CLCN1, CLN3, CMA1,
CNGB3, CNNM2, COL4A3, COQ7, CPLX2, CRACDL, CRX, CRYBG2, CYP7B1, DDX47, DERL2, DLG4, DLGAP4, DMAC2, DMRT1, DNAJC13, DOHH, DRD3, DRD4, DSTYK, EDEM1, EDEM3, EGOT, EHHADH, ELAVL3,
ENTPD7, ESRRB, EWSR1, EXOG, EXTL1, FAM13C, FAM149B1, FAM193A, FAM224A, FBXL8, FBXO22, FGF17, FGF22, FGF23, FN3K, FNDC4, FNDC8, FOXL1, FOXN1, FOXP3, GABARAPL3, GADD45A, GDF15, GDNF, GFER,
GH2, GIPR, GNAT1, GNRH2, GOLGB1, GP5, GPATCH4, GPN2, GPR31, GPR68, GSC2, GUCY2D, H2AC15, H2BC3, H3-4, H3C1, HABP4, HHAT, HHLA2, HIC1, HMOX2, HOXD12, HOXD9, HPS5, HTR7,
HTR7P1, HUNK, IDE, IFNA6, IGH, IGLV6-57, IQCC, KANK3, KBTBD4, KCNA4, KDM4C, KIF22, KIF24, KIF25-AS1, KIF3C, KIR3DX1, KLF8, KLHL20, KRT23, KSR1, LBX1, LDHC, LFNG, LHX5, LLPH,
LMAN1L, LOC441601, LOC729799, LOC79999, LONRF3, LRIT1, LRRC42, LRRFIP2, LRTM1, LSM5, LY6G6E, MAP3K13, MAPK8IP2, MBL1P, MC3R, MCM9, METAP2, MFGE8, MORC1, MOS, MTCH2, MTHFR, MTO1, MTOR, MTX2,
MYF6, MYH15, MYO5A, NACA2, NAGLU, NECTIN2, NEU2, NIN, NPAS1, NPHP4, NPY2R, NTN3, NUP160, OAZ3, OBSCN, OPRL1, OR2F1, OR2H2, OR7C1, PADI4, PAOX, PCDHA10, PCDHA2, PCDHB11, PCDHB17P,
PCDHB3, PDLIM7, PDX1, PELO, PGK2, PHF7, PIK3C2B, PIN1P1, PLCB2, PLD1, PLEKHA8P1, POLL, POLR2A, POU1F1, PRDM9, PRKACG, PRODH, PRRG2, PSG1, PSORS1C1, PYGO1, RABIF, RASA3, RAX, RBFA,
RBMXL2, REST, RGR, RGS14, RHOBTB2, RIN3, RNF2, RNF31, RPL3L, RRM2, RTEL1, RUNX1, RXFP3, S100A5, SCNN1D, SGCA, SHB, SHBG, SHC3, SHCBP1L, SIX5, SLC15A1, SLC19A4P, SLC24A1, SLC25A31,
SLC25A42, SLC33A1, SLC4A5, SLC4A8, SLC5A12, SNRNP35, SNTG2, SOCS3, SPACA1, SQSTM1, STAM2, STK25, STRN, TBL1Y, TBX10, TBX19, TERF2IP, THOC5, TLX1, TMEM184B, TNP2, TP53TG5, TRAM2, TRIM48, TRMO,
TRPC2, TRPM8, TSBP1, TTLL1, TUBA8, UBA3, UBE4B, UBTD1, UCP1, ULBP1, UNC93A, VCX2, VENTXP1, VIM, VPS35L, VPS9D1, XYLB, ZBTB14, ZBTB25, ZBTB32, ZFYVE26, ZNF133, ZNF174, ZNF787, ZSCAN5A

Set: LRRK2 knockdown 96h HCC515
